Silenced gene: TNKS
Species: Homo sapiens
Database: CM4AI KOLF21J CRISPRi Gene Perturbation Atlas, Harmonizome

Up-regulated genes (278):
ABCD2, ABHD1, ABTB1, ACSBG2, ACTL8, ADAM11, ADAM2, ADAMTSL4, ADGRA2, ADGRE3, ADGRF5, ADGRG2, ADGRG3, AKR7A3, AMBRA1, ANPEP, APOOL, ARHGDIB, ASB9, ASMT, ATP13A4, AXDND1, AZGP1, AZIN2, B3GALT4,
BBS5, BEST1, BRDT, C10orf67, CA3, CALN1, CAPN11, CAPN8, CATSPERE, CAVIN2, CBFA2T3, CCDC13, CCDC171, CCDC59, CCL22, CCL5, CD38, CD52, CDC7, CDH22, CDK2AP2, CFAP251, CFAP54, CFAP73, CHCHD1,
CHRNG, CHST11, CLCA4, CLCNKB, CLDN14, CLDN23, CNDP1, COL7A1, COX4I1, CRB2, CREB3L3, CYB5R2, CYS1, DACT3, DBH, DEFB131B, DERPC, DEUP1, DGAT2L6, DRD4, DRICH1, EAF2, EDAR, EFCAB12, ELAPOR1,
ERVFRD-1, EXD1, FAM153A, FAM186A, FAM221B, FBLN7, FBXW7, FBXW8, FNDC9, FRRS1, GALNT9, GALR2, GCSAM, GEMIN7, GET4, GFI1B, GJA5, GJB3, GJD3, GLIPR1L1, GOLGA6L10, GPR12, GPR34, GPX5, GSG1,
GUCY2F, H4C13, HCN2, HCST, HEATR9, HGF, HGFAC, HORMAD1, HPR, HPX, HTR1B, HTR6, IDI2, IFIH1, IFNE, IFNLR1, IGFBP1, IL21R, IL5RA, INSL6, IQCC, IQCN, ISLR2, KCNA1, KCND3,
KCNJ8, KSR2, LAIR1, LANCL3, LDB3, LGALS7B, LGR5, LILRB3, LRRC75B, LY6G5C, LYPD6, MAP3K5, MARK1, MEI1, MERTK, MESP1, MGAM, MGARP, MIP, MLANA, MOGAT3, MORC1, MS4A6E, MUSK, MYLK2,
NACC2, NDUFAF8, NDUFS8, NFIX, NLRC3, NLRC5, NPIPB7, NR4A3, NSG2, NT5C1A, NUTF2, NUTM2G, NXF2B, NXPH3, NXPH4, OAZ3, ODAD4, OR2A1, OR2A5, OR4D1, OSTN, OTOP2, OVCH1, OVCH2, P2RY8,
PCDH19, PFN4, PGAM4, PIWIL1, PLA2G4B, PLAC8, PLCL1, PMP22, PNMA6F, POU3F2, PP2D1, PPCDC, PRB2, PRR22, PRR23A, PRSS21, PRSS27, PTGDR, PTGER4, PTGS1, PTPRB, RAB37, RAMP3, RASSF9, RBM44,
RMP24, RNASE6, RNF43, RPS9, RUNDC3B, S100A14, SAA2, SDHC, SDR42E1, SDS, SERP1, SGPP2, SHBG, SHCBP1L, SHISA3, SHISA4, SIM1, SIX4, SLC14A1, SLC16A6, SLC26A3, SLC30A8, SLC46A2, SLC6A1, SLC9A2,
SMAD6, SMPX, SNAI2, SNX31, SOAT2, SPACA3, SPACDR, SPDYC, SPINK8, SPINT3, SPMIP10, SPNS3, SPRYD4, SSC5D, SSTR3, SSX2IP, STARD13, STK40, STMN2, SV2A, SYNPO2L, TBC1D14, TBC1D3L, TERB1, THAP2,
THPO, TMEM132D, TMPRSS5, TMPRSS9, TNFRSF13B, TPH1, TRIM50, TRPC7, TSHR, TSKS, TTBK1, TUBB1, TULP2, UFSP1, UPK2, UTS2R, VENTX, VILL, VWF, WDR87, XKR9, ZBTB42, ZC3H11D, ZER1, ZNF112,
ZNF619, ZNF772, ZNF804B
